CPC001 PC3 24H-rs 504393-10.0
Homo sapiens, Enrichr library LINCS L1000 Chem Pert

Set type: genes differentially expressed after treatment with a drug or compound
Resource: https://clue.io/

Up-regulated or higher (26):
ABI2, ACSL1, AKAP13, AKIRIN2-AS1, AKR1A1, BMP3, CDC45, CLCNKB, DSG2, GBE1, GNRHR, HEMK1, IDUA, ITGB2, KBTBD11, L1CAM, LMO4, LRP3, LUM, MAPKBP1, MARS1, NAXD, NQO2, OAT, RAD50,
TMEM8B

Down-regulated or lower (6):
- ANGPT2 (angiopoietin 2)
- ATP1B2 (ATPase Na+/K+ transporting subunit beta 2)
- ESR1 (estrogen receptor 1)
- IFNA2 (interferon alpha 2)
- TRAM2 (translocation associated membrane protein 2)
- UTP25 (UTP25 small subunit processome component)
